# LJP006 HME1 3H-torin-1-1.11

Organism: Homo sapiens
Source: Enrichr library LINCS L1000 Chem Pert
Set type: genes differentially expressed after treatment with a drug or compound
Resource: https://clue.io/

Up-regulated or higher (45):
- ADD3 (adducin 3)
- AMOTL2 (angiomotin like 2)
- ARID5B (AT-rich interaction domain 5B)
- ATF3 (activating transcription factor 3)
- BIRC2 (baculoviral IAP repeat containing 2)
- BIRC3 (baculoviral IAP repeat containing 3)
- BTG1 (BTG anti-proliferation factor 1)
- BTG2 (BTG anti-proliferation factor 2)
- C6orf62 (chromosome 6 open reading frame 62)
- CCN2 (cellular communication network factor 2)
- CCNG2 (cyclin G2)
- CD9 (CD9 molecule)
- CDKN1C (cyclin dependent kinase inhibitor 1C)
- CLC (Charcot-Leyden crystal galectin)
- COQ8A (coenzyme Q8A)
- CTDSP2 (CTD small phosphatase 2)
- CXCL8 (C-X-C motif chemokine ligand 8)
- DNAJC12 (DnaJ heat shock protein family (Hsp40) member C12)
- ENC1 (ectodermal-neural cortex 1)
- GADD45A (growth arrest and DNA damage inducible alpha)
- GPRC5A (G protein-coupled receptor class C group 5 member A)
- IGF1R (insulin like growth factor 1 receptor)
- IGHM (immunoglobulin heavy constant mu)
- IL6 (interleukin 6)
- IRS2 (insulin receptor substrate 2)
- KLF6 (KLF transcription factor 6)
- KLHL21 (kelch like family member 21)
- MAP7 (microtubule associated protein 7)
- MMP7 (matrix metallopeptidase 7)
- MS4A1 (membrane spanning 4-domains A1)
- MYBPC1 (myosin binding protein C1)
- NBR1 (NBR1 autophagy cargo receptor)
- NR1D2 (nuclear receptor subfamily 1 group D member 2)
- PDCD4 (programmed cell death 4)
- RGS2 (regulator of G protein signaling 2)
- STC2 (stanniocalcin 2)
- STX1A (syntaxin 1A)
- SUV39H1 (SUV39H1 histone lysine methyltransferase)
- TCFL5 (transcription factor like 5)
- TNFAIP3 (TNF alpha induced protein 3)
- TRPS1 (transcriptional repressor GATA binding 1)
- TSC22D3 (TSC22 domain family member 3)
- TUFT1 (tuftelin 1)
- TUSC3 (tumor suppressor candidate 3)
- TXNIP (thioredoxin interacting protein)

Down-regulated or lower (33):
- ANPEP (alanyl aminopeptidase, membrane)
- APOB (apolipoprotein B)
- APOC1 (apolipoprotein C1)
- ASS1 (argininosuccinate synthase 1)
- CDC25A (cell division cycle 25A)
- CP (ceruloplasmin)
- CYP4B1 (cytochrome P450 family 4 subfamily B member 1)
- CYTL1 (cytokine like 1)
- DDIT4 (DNA damage inducible transcript 4)
- DEFB1 (defensin beta 1)
- EPHX1 (epoxide hydrolase 1)
- GNAS (GNAS complex locus)
- GSTA1 (glutathione S-transferase alpha 1)
- GUCY1A1 (guanylate cyclase 1 soluble subunit alpha 1)
- HMGCS1 (3-hydroxy-3-methylglutaryl-CoA synthase 1)
- HOMER2 (homer scaffold protein 2)
- JMJD6 (jumonji domain containing 6, arginine demethylase and lysine hydroxylase)
- LAPTM4B (lysosomal protein transmembrane 4 beta)
- MAT2A (methionine adenosyltransferase 2A)
- MTERF3 (mitochondrial transcription termination factor 3)
- MYH10 (myosin heavy chain 10)
- NDUFA13 (NADH:ubiquinone oxidoreductase subunit A13)
- NID1 (nidogen 1)
- NXN (nucleoredoxin)
- OLFM4 (olfactomedin 4)
- PTPRO (protein tyrosine phosphatase receptor type O)
- RBPMS (RNA binding protein, mRNA processing factor)
- RRS1 (regulator of ribosome synthesis 1)
- SOX11 (SRY-box transcription factor 11)
- TFRC (transferrin receptor)
- TIMM8B (translocase of inner mitochondrial membrane 8 homolog B)
- TMSB15A (thymosin beta 15A)
- TPST2 (tyrosylprotein sulfotransferase 2)
